# Overcoming Wee1 Azd1775 Es-2 GSE142124 2

Organism: Homo sapiens
Source: Enrichr library RNAseq Automatic GEO Signatures Human
Set type: genes differentially expressed between conditions of a GEO RNA-seq study

Up-regulated or higher (250):
ABCA5, ABRACL, ACO1, ACOT13, ACSS2, ADAMTS17, AFF3, AHI1, ALDH3A2, ALOX12, ALS2, AMOTL1, ANAPC11, ANKRD13B, ANKRD29, AP000769.1, ASRGL1, ATF3, ATG9B, ATP5PD, BBS1, BCAS3, BOK, C11orf91, CACNG7,
CACNG8, CASTOR1, CCDC102B, CCDC149, CCDC157, CCDC159, CDC42EP3, CDK18, CDKN2B, CECR7, CEP128, CFAP36, CHMP5, CHRNG, CLBA1, CRAT, CSPG4P11, CTSA, CUL9, DCAF7, DCTN3, DDIT3, DGKI, DGKQ, DICER1,
DNAH7, DNAJB2, DNM1P51, DOCK6, DST, DUSP4, E2F2, EGFL8, EIF1, ELAPOR2, EPG5, EPS8, ERN1, FAHD2CP, FAM157A, FAM167A, FAM184B, FAM222B, FAM8A1, FEZ2, FLOT2, FMN1, FOS, FRAS1, G6PC3,
GABARAPL1, GARIN1A, GBA2, GLIS1, GNG2, GOLGA8N, GPR132, GPR156, GPS1, GRHPR, GSTM3, GSTM4, GSTT2B, HCG4P3, HEATR5B, HINT2, HIPK2, HMG20A, HNRNPA1P10, HOXB8, HOXB9, IFI27L1, IFNA20P, IFT20, IGFBP3,
IKBKB, IL1B, IMPACT, ISG20, KCNC4, KHK, KIAA0408, KIAA0753, KIAA0825, KLC4, KRABD2, KRT10, LAMA3, LAMA4, LMCD1, LMLN, LRP11, LRRC37B, LRRIQ1, LRTOMT, LSM14B, LTBP3, MAPT, MICOS13, MROH7,
MSANTD3-TMEFF1, MT-CO2, MT-CO3, MTATP6P1, MTCL3, MTCO2P22, MTMR3, MTRNR2L1, MTRNR2L12, MXD4, MXRA7, MYLIP, NBAS, NDUFA3, NDUFAF7, NDUFB8P2, NEK11, NOX5, NPC2, NPEPPS, NR4A2, NUMA1, OGFRL1, OPN3, OSBPL2,
OSCP1, PAPPA2, PCMTD2, PCNX1, PGAP3, PHF1, PHF12, PHGDH, PHLDA1, PITPNA, PLEKHM1P1, PLLP, PLXNB1, POLD4, POLI, PPEF2, PPP1R12B, PPP1R15A, PRICKLE2, PRPF6, PTPRH, PXDN, PXK, QSOX1, RECQL5,
RFNG, RGL1, ROR1, RP11-108M9.5, RP11-613M10.9, RP11-632K20.2, RP11-849F2.7, RP3-403A15.5, RPL36, RPS21, RSPH3, RWDD2A, SEC14L1, SEC14L2, SEPTIN9, SERPINA3, SESN2, SFTPB, SH3GL1P1, SHISA4, SIX5, SLC1A4, SLC25A23, SLC25A39, SLIT3,
SOBP, SOS1, SP2, SPAG9, SPDYE3, SPDYE5, SSH2, STAG3L4, SUPT6H, SYNE1, SYNGR1, SYNGR2, TAF10, TAP1, TBC1D19, THSD1, TLN1, TMEM175, TMEM94, TP53INP1, TPP1, TPST1, TRPT1, TTC17, TTC28,
TUBA1A, UCKL1, ULK1, VAT1, VIPAS39, VPS11, WARS1, WIPF1, WWC3, YIPF4, ZBTB5, ZEB2, ZFAND3, ZFYVE1, ZFYVE26, ZFYVE28, ZG16, ZKSCAN1, ZNF18, ZNF233, ZNF414, ZNF460, ZNF624, ZNF658B, ZSWIM5

Down-regulated or lower (250):
ABCB10 ABHD18 AC073135.3 ACTL8 ADAMTS2 ADAMTSL4 ADCY7 APBB1IP ARHGAP30 ARHGEF10L ARL6IP1 ARL9 ARMCX4 ASF1B ATF7IP2 ATP11A ATP11C B3GNT2 BAHCC1 BCAP31 BEX2 BFAR BGN BIVM-ERCC5 BORA
BRD1 C9orf40 CALHM6 CCDC150P1 CCDC86 CCN4 CCNF CD47 CDH4 CDH5 CDPF1 CENPK CFAP45 CHAC2 CIDEA CITED4 CLNS1A CLSPN CSAG1 CSAG3 CSMD2 CSPG4 CTDSPL CTRL CYP24A1
DCLK2 DDX46 DIAPH3 DIPK2A DNAJB1 DOK2 DOK6 DPF1 DPY19L2P1 DRP2 DSG2 ECSCR EED EEF1AKMT1 EFHD2 EFNB2 EID2B ELFN1 ENOX1 ENPP2 ERF EVI2A EXOSC8 FBXL19 FBXL21P
FKBP4 FLNC FRG2FP GABRB2 GALNT7 GATA2 GFM1 GINS2 GLRB GLUD2 GPR173 GSDMD GTSE1 GUCY1A2 H2BC6 H3C11 HACD4 HBE1 HCAR1 HMOX2 HS3ST3A1 HSPA4L HSPA8 HSPH1 IER5L
IL13RA2 IL24 IPO5 ITPRIPL1 KCTD15 KLHL13 KRT80 LACTB2 LARP1B LGI2 LMF2 LMNB2 LRFN1 LRR1 LRRC8C LRRC8E LYN MAGEA12 MAGEA2 MAGEA2B MAGEC1 MAGEC2 MAGEE1 MANF MCAM
MIMS1 MRPS31P4 MTSS2 MYL12A MZT1 NAA16 NAPRT NCAPH2 NCS1 NDUFAF5 NEDD4 NEMP2 NKX6-1 NPFFR2 NPY1R NUDT15 NUP50 OAF OR7E12P PAGE5 PAN3 PAQR4 PBX3 PCDHGA2 PDE7A
PDS5B PDZRN3 PFKFB3 PGCKA1 PIK3R3 PIM3 PITX1 PKN3 PLEK2 PLEKHF1 PLEKHG5 PLXNA1 POGLUT2 PPID PROSER1 PRR34 PSCA PSPC1 PTP4A3 PTPN2 PTPRD PYGL RAMP1 RAMP2 RAP2A
RBM22P12 RBM7 RFC3 RFT1 RIBC2 RP11-313J2.1 RP11-681L4.2 RYR2 SBSN SCML1 SCO2 SFXN1 SIRAL2 SKA3 SKP2 SLC1A3 SLCO1B3 SLCO3A1 SOX7 SP140 SPANXB1 SPANXN1 SPCS3 SRC STEAP1B
SUCLA2 SUGT1 SVEP1 SWI5 SYNM TELO2 TEX15 TEX30 TFDP1 TGFBR3L THNSL2 THRB TMEM158 TMEM171 TMSB4X TRABD TRIM2 TTC38 TTC3P1 TUBBP10 TWIST2 TXNDC8 UGT8 UHRF1 UNC93B6
UPF3B USP12 VILL VWA8 WIF1 XPO4 ZBED4 ZBTB14 ZDHHC20 ZDHHC21 ZDHHC6 ZFP28 ZFP82 ZIK1 ZMPSTE24 ZNF250 ZNF256 ZNF418 ZNF420 ZNF468 ZNF48 ZNF501 ZNF594 ZNF606 ZNF816

Study: GSE142124
